Gene list: TEK knockdown 96h A549
Species: Homo sapiens
Database: Enrichr library L1000 Kinase and GPCR Perturbations
Set type: genes differentially expressed after knockdown, knockout, mutation or overexpression of the named gene
Resource: https://clue.io/

Up-regulated or higher (300):
ADAM18 ADAMTS8 ADRA1A ALKBH4 ALX3 ANKMY1 ARHGEF4 ARSD ASB1 ASIC1 ASIC2 ASMT ASTN1 BRSK2 BTF3P11 BTG4 BTN1A1 BTRC C13ORF41 C5AR2 C6orf47 CA10 CACNA1B CACNA1G CACNG5
CADM4 CAMK2B CDKL5 CEBPB CELF3 CFAP410 CFAP70 CHRNA1 CHRNA4 CHRNE CHST10 CLK3 CLSTN3 CNKSR2 COL19A1 CUL7 CYLC1 CYP2A7P1 DCLK2 DGCR2 DGCR5 DLG4 DLGAP1 DNAJC28 DOK3
DPF1 DPF3 DRD3 EGFR ELK4 ELL EML2 EPHA5 EPS15L1 ERBB3 ETV2 ETV3 EXOC6B EXOC7 EXTL3 F2RL3 FABP2 FAM204A FBXO41 FER1L4 FETUB FLJ20712 FOXL1 FRMD8 FSCN2
FSTL4 GABARAPL3 GCC1 GDF11 GIPR GLE1 GLRA1 GLRA3 GNB5 GNL3LP1 GP5 GP6 GP9 GPR162 GPR173 GPR45 GPX5 GRIA1 GRIK1 GRIN2B GRM1 GRM2 GRM5 GRM7 GUCY2C
GYPB HLA-DOA HMHB1 HNF4A HOXB8 HTR3B HTR5A HTR7 IFNA2 IFNA6 IL17A IRF4 IST1 ITGB1 ITGB4 IVD JAK3 KCNIP2 KCNJ4 KCNMB2 KDM8 KIAA0408 KIF26B KIR2DL1 KLF17P1
KLHL35 KLRA1P KPLCE KRT3 KRT35 KRT37 LAMB4 LARGE1 LETM1 LIG4 LINC00474 LINC00588 LMAN2 LOC100130354 LOC100287387 LOC100294145 LOC257152 LOC400084 LOC57399 LOC730227 LPAL2 LPCAT3 LPCAT4 LRRN2 LY6G6E
LYPLA2 MAGEB3 MAGOH2P MASP1 MAU2 MCF2 MCM3AP MED25 MGAT3 MIEF1 MKRN3 MKRN7P MOGAT2 MON1B MROH9 MTF1 MYBBP1A MYF5 MYO15A NCAM2 NCLN NDUFAF5 NEU2 NEURL1 NEUROD6
NIPAL3 NRDE2 OLIG2 OR10H2 OR2B6 OR3A1 OR7A10 OR7C1 P2RY4 PACC1 PACS1 PAX3 PAX7 PCDH11X PCDHB3 PDE12 PDE7B PDZD7 PHKG2 PIK3R2 PIN1P1 PKNOX2 PLAAT2 PMS2P4 PPARA
PRDM13 PREP PREX2 PRKAA2 PRKACG PSG11 PSG4 PURG PVT1 RAD21L1 RALGDS RARS2 RAVER2 RCVRN RGR RNF123 RNF40 RORB RPS18 RPS4X RPS6 SAA3P SARDH SCAI SCN1A
SCN2A SCN2B SCN7A SEMA3D SERGEF SERPINB13 SGCD SHC3 SIGLEC8 SLC18A3 SLC19A4P SLC22A17 SLC25A30 SLC25A4 SLC30A4 SLC8A1 SMG7-AS1 SMIM2 SORCS3 SOX15 SP3P SPIDR STAMBPL1 TAAR2 TACR1
TAS2R7 TAS2R9 TBC1D29P TBR1 TBX1 TBX4 TECTA TEDAR TEX13B THPO TIGAR TIGD6 TIMP1 TMEM238L TMEM59L TMEM94 TMSB10 TNKS TNPO2 TNR TP53AIP1 TP63 TRAV8-3 TRGV5 TRIM26
TRIM62 TTC38 TTTY2 UBE2W URB1 WNT6 WRNIP1 YY1AP1 ZBP1 ZFR2 ZIC4 ZKSCAN5 ZNF197 ZNF214 ZNF219 ZNF3 ZNF343 ZNF384 ZNF460 ZNF613 ZNF668 ZNF771 ZNF79 ZNF81 ZSCAN12

Down-regulated or lower (300):
ABCB11, ABI2, ACLY, ACSM1, ADAMTSL4, ADCYAP1R1, AGFG1, ANGPTL7, ARMCX4, ARNT, ARRB1, ASPSCR1, ATAD5, ATF7IP, ATG3, ATP6V0A2, AUNIP, BCAR3, BLTP3B, BMP2K, BRAF, BRCA2, BRIP1, BTBD7, BUB1,
C14ORF56, C1QBP, CACTIN, CASR, CBX8, CCDC15, CCDC30, CCIN, CDKL2, CENPI, CENPM, CENPS, CEP135, CEP152, CHML, CLCN1, CLOCK, CLTA, CNOT9, COQ7, CRACDL, CRYBG2, CRYGA, CRYGC, CSNK1G1,
CST8, CUZD1, CWF19L1, CYP20A1, CYP7B1, CYREN, CYRIB, CZIB, DARS2, DBF4B, DCLRE1B, DDX28, DLX4, DNTTIP2, DPY19L1P1, DYM, DYNC2I1, EBF2, EFR3B, EIF5A, ENOX2, ENTPD7, EXOC1, FAABTP, FAM76A,
FANCA, FBXL8, FGD2, FGF22, FLJ11710, FLJ21369, FOXC2, FTH1P5, GCKR, GCLM, GGTLC2, GIT2, GLUD2, GPATCH1, GREB1L, GRIN2C, GSN-AS1, GTSE1, H2AC18, H2AX, H2BC14, HEXA-AS1, HIF3A, HIRIP3, HJURP,
HMGB3P1, HMGN2, HMGXB4, HOXC11, HROB, HSPB1, HTR1D, IFT122, IKZF4, IL23A, IRAK3, IRS4, ITGAL, JPT2, KDM4D, KIF20B, KIF22, KIF2C, KLF12, KLK15, KNOP1, KRT38, LENEP, LHX5, LIG3,
LINC00260, LMF2, LOC100130741, LOC100272228, LOC100507284, LOC145678, LOC80054, LRRC40, MAP7D3, MATN4, MED18, MELK, MGAT4C, MLLT10, MORF4L1, MRPL20, MTMR8, MYO10, NBR2, NCAPG, NCAPH, NCAPH2, NDUFB6, NEIL3, NEK1,
NEK2, NF1, NFKB2, NFX1, NGF, NPHP4, NR2C1, NUP205, NUP54, OAZ3, ONECUT2, OR12D2, OR5I1, ORC3, ORC6, P2RY6, PAK4, PALB2, PAPPA2, PDE11A, PES1, PHF20L1, PHGDH, PHTF2, PIWIL2,
PKD2L1, PKDREJ, PLA2G2E, PLCB2, PLEKHA8P1, PLK4, PNLIPRP1, POFUT2, POLD1, POLQ, POLR2J4, POLR3F, PPEF1, PPP1R2C, PPP2R2D, PPY, PRPS1L1, PRSS1, PRY, RAD51, RALGAPA1, RANBP1, RBBP9, RBM19, RBMXL2,
RCOR3, RECQL5, REPS1, RFWD3, RFXAP, RNASEH2B, RNF126, RPL10, RPL13A, RPL35A, RPN1, RPS15A, RPS27A, RPS2P45, RPS7, RRAGA, RRH, RSU1, RUNX2, S1PR2, SCAND2P, SCIN, SELPLG, SEMA6D, SFMBT1,
SGF29, SH3BP5, SHMT1, SIGLEC7, SLA, SLC16A8, SLC22A2, SLC24A1, SLC35A2, SLC4A5, SLC66A1, SLC66A3, SLCO5A1, SMARCD1, SMNDC1, SNCG, SNRK, SNRNP40, SNTB2, SNW1, SNX29, SNX4, SPAG5, SQSTM1, SRD5A3,
SSTR1, ST8SIA2, STARD8, STEAP1B, STUB1, STX2, SULT1B1, SUPT20H, SUZ12, SUZ12P1, TADA3, TAS2R4, TBC1D15, TBX6, TEX13A, TFDP3, TIMP3, TK2, TLX1, TNFRSF25, TNP1, TOP3A, TPM1, TPT1P8, TRAIP,
TRIM17, TTLL5, TULP1, UBA2, UBAP2L, UBC, UBE2C, UMPS, VEZT, VPS11, VPS37A, VPS53, WDR48, WDR5B, XRCC6, XYLB, ZBTB14, ZCWPW1, ZFPL1, ZKSCAN7, ZNF174, ZNF335, ZNF467, ZNF507, ZP2
